Organism: Homo sapiens
Source: Harmonizome dataset CMAP Signatures of Differentially Expressed Genes for Small Molecules
Set type: small molecule perturbation
Association: gene-small molecule associations by differential expression of gene following small molecule perturbation
Measurement: gene expression by microarray

Increased expression (98):
- ZNF384 (zinc finger protein 384)
- TIMP3 (TIMP metallopeptidase inhibitor 3)
- BRS3 (bombesin receptor subtype 3)
- INPP1 (inositol polyphosphate-1-phosphatase)
- FBXO2 (F-box protein 2)
- ARNT (aryl hydrocarbon receptor nuclear translocator)
- RPGR (retinitis pigmentosa GTPase regulator)
- RHEB (Ras homolog, mTORC1 binding)
- C1orf54 (chromosome 1 open reading frame 54)
- TESC (tescalcin)
- PART1 (prostate androgen-regulated transcript 1)
- H2BC4 (H2B clustered histone 4)
- SFRP4 (secreted frizzled related protein 4)
- PLA2G6 (phospholipase A2 group VI)
- ZNF804A (zinc finger protein 804A)
- TDRKH (tudor and KH domain containing)
- NOX1 (NADPH oxidase 1)
- GRK2 (G protein-coupled receptor kinase 2)
- PDPR (pyruvate dehydrogenase phosphatase regulatory subunit)
- GSN (gelsolin)
- IKZF1 (IKAROS family zinc finger 1)
- TTC39A (tetratricopeptide repeat domain 39A)
- SLC48A1 (solute carrier family 48 member 1)
- RPS2 (ribosomal protein S2)
- SCRN3 (secernin 3)
- RAB40C (RAB40C, member RAS oncogene family)
- TBC1D8 (TBC1 domain family member 8)
- CLCA1 (chloride channel accessory 1)
- CD101 (CD101 molecule)
- CSTF2T (cleavage stimulation factor subunit 2 tau variant)
- TYRP1 (tyrosinase related protein 1)
- CACNB2 (calcium voltage-gated channel auxiliary subunit beta 2)
- KAZALD1 (Kazal type serine peptidase inhibitor domain 1)
- CYP2C9 (cytochrome P450 family 2 subfamily C member 9)
- TRMT44 (tRNA methyltransferase 44 homolog)
- SLC5A2 (solute carrier family 5 member 2)
- INPP5B (inositol polyphosphate-5-phosphatase B)
- GPLD1 (glycosylphosphatidylinositol specific phospholipase D1)
- EZR (ezrin)
- BTBD8 (BTB domain containing 8)
- AIRE (autoimmune regulator)
- QKI (QKI, KH domain containing RNA binding)
- APOLD1 (apolipoprotein L domain containing 1)
- PLCB2 (phospholipase C beta 2)
- ZNF362 (zinc finger protein 362)
- CFHR4 (complement factor H related 4)
- RAB6A (RAB6A, member RAS oncogene family)
- GIT2 (GIT ArfGAP 2)
- INHBA (inhibin subunit beta A)
- INCENP (inner centromere protein)
- KCNMA1 (potassium calcium-activated channel subfamily M alpha 1)
- DCAF11 (DDB1 and CUL4 associated factor 11)
- PRAMEF10 (PRAME family member 10)
- TLE4 (TLE family member 4, transcriptional corepressor)
- SSPN (sarcospan)
- YIPF4 (Yip1 domain family member 4)
- CREB1 (cAMP responsive element binding protein 1)
- RXRB (retinoid X receptor beta)
- ALOX15 (arachidonate 15-lipoxygenase)
- NRF1 (nuclear respiratory factor 1)
- ZNF551 (zinc finger protein 551)
- KCNJ3 (potassium inwardly rectifying channel subfamily J member 3)
- SULT4A1 (sulfotransferase family 4A member 1)
- RRAGB (Ras related GTP binding B)
- ERO1B (endoplasmic reticulum oxidoreductase 1 beta)
- OLFML2A (olfactomedin like 2A)
- PSCA (prostate stem cell antigen)
- TCN1 (transcobalamin 1)
- ZNF112 (zinc finger protein 112)
- VPS37A (VPS37A subunit of ESCRT-I)
- LARP7 (La ribonucleoprotein 7, transcriptional regulator)
- TRIM10 (tripartite motif containing 10)
- GULP1 (GULP PTB domain containing engulfment adaptor 1)
- KLF6 (KLF transcription factor 6)
- DPY19L1P1 (DPY19L1 pseudogene 1)
- DOK4 (docking protein 4)
- DFFB (DNA fragmentation factor subunit beta)
- CTRL (chymotrypsin like)
- TNS1 (tensin 1)
- PLA2G4C (phospholipase A2 group IVC)
- MR1 (major histocompatibility complex, class I-related)
- MMP16 (matrix metallopeptidase 16)
- NR3C1 (nuclear receptor subfamily 3 group C member 1)
- APOM (apolipoprotein M)
- TBC1D2B (TBC1 domain family member 2B)
- GGTLC1 (gamma-glutamyltransferase light chain 1)
- SLC6A6 (solute carrier family 6 member 6)
- GK (glycerol kinase)
- NR5A2 (nuclear receptor subfamily 5 group A member 2)
- CYLD (CYLD lysine 63 deubiquitinase)
- B9D2 (B9 domain containing 2)
- PCDHA6 (protocadherin alpha 6)
- ABCB4 (ATP binding cassette subfamily B member 4)
- EMCN (endomucin)
- GLYR1 (glyoxylate reductase 1 homolog)
- CRMP1 (collapsin response mediator protein 1)
- SORCS3 (sortilin related VPS10 domain containing receptor 3)
- TGFB1I1 (transforming growth factor beta 1 induced transcript 1)

Decreased expression (94):
POLM PIDD1 GLRA1 ELP6 SEMA4D ITPKB CGA USB1 PPP4R3B ABL2 GMPR C1QTNF3 MMP15 MYLK MAP3K1 ARHGEF17 SNTA1 ELSPBP1 KRI1 KLF13 PRICKLE3 EXD3 MACF1 FSTL3 PTPRCAP
KCNMB3 NAA80 KIAA0319L VCPIP1 OR7E47P H3C2 CCDC85C RAB11FIP5 STMN3 POTEKP HYI CLCN6 CDHR2 KPNA5 SIX1 FLJ21369 STAG3L4 SPRY2 ERCC4 MAPKBP1 PRKACG DSCAM CLSPN RELB SKI
S100A9 CD79A PARP12 SLC16A10 TIGD6 LHX6 ZKSCAN3 RGP1 PLEKHO1 RIN1 HIRA PLCXD1 APLP1 GUSBP3 PODXL2 BFSP1 JUNB HDAC5 CCDC88C RPGRIP1L KLHL25 TICAM1 CAMKMT SAA3P MAGOH2P
MBL1P KDM7A CYP26A1 KRT31 MUM1 CAMK1 POMT2 EHMT1 PER3 ETNK2 RFNG NOL10 ERN2 SPTLC3 MUC3A EGFL7 NPTX1 FANCE PKD1L1-AS1

Set: Prestwick-665-4704
